Organism: Homo sapiens
Source: Harmonizome dataset LINCS L1000 CMAP Chemical Perturbation Consensus Signatures
Set type: small molecule perturbation
Association: gene-small molecule associations by differential expression of gene following small molecule perturbation
Measurement: gene expression by L1000 assay

Increased expression (44):
CDC42, EFEMP1, COL19A1, CDC20, TBX4, NR2F1, DNAJC22, BAD, HEXA-AS1, ELAC1, ETV7, SRR, DNAI7, RPSA, DDX47, NMT1, KRT7, GLT8D2, CLDN8, SPACA9, ANTXR1, SYCP1, UCN, WBP11, STRAP,
EED, CRYZL1, PDCD1, NKX2-1, CLK3, C8orf33, AREG, AQP8, M6PR, DMRT1, DENND2D, SEC22A, OPRM1, CSNK1D, ZNF154, NPAS3, AQP4, KPNA5, TLR3

Decreased expression (56):
- EIF4G1 (eukaryotic translation initiation factor 4 gamma 1)
- PEPD (peptidase D)
- SLC6A20 (solute carrier family 6 member 20)
- ABHD2 (abhydrolase domain containing 2, acylglycerol lipase)
- HSD17B10 (hydroxysteroid 17-beta dehydrogenase 10)
- TMEM53 (transmembrane protein 53)
- RAB11FIP2 (RAB11 family interacting protein 2)
- CASP5 (caspase 5)
- PLA2G4A (phospholipase A2 group IVA)
- ECHS1 (enoyl-CoA hydratase, short chain 1)
- RALYL (RALY RNA binding protein like)
- ALDOA (aldolase, fructose-bisphosphate A)
- QPRT (quinolinate phosphoribosyltransferase)
- BTK (Bruton tyrosine kinase)
- ELP1 (elongator acetyltransferase complex subunit 1)
- CCDC86 (coiled-coil domain containing 86)
- PLCXD1 (phosphatidylinositol specific phospholipase C X domain containing 1)
- SH3BP5 (SH3 domain binding protein 5)
- DNAJB6 (DnaJ heat shock protein family (Hsp40) member B6)
- HEBP2 (heme binding protein 2)
- EPHA3 (EPH receptor A3)
- NOCT (nocturnin)
- FAM13B (family with sequence similarity 13 member B)
- YWHAB (tyrosine 3-monooxygenase/tryptophan 5-monooxygenase activation protein beta)
- SLC7A6 (solute carrier family 7 member 6)
- KATNB1 (katanin regulatory subunit B1)
- GSS (glutathione synthetase)
- CHST11 (carbohydrate sulfotransferase 11)
- PF4 (platelet factor 4)
- CHAC1 (ChaC glutathione specific gamma-glutamylcyclotransferase 1)
- EPHA7 (EPH receptor A7)
- INPP5A (inositol polyphosphate-5-phosphatase A)
- USH1C (USH1 protein network component harmonin)
- QPCT (glutaminyl-peptide cyclotransferase)
- DEFA5 (defensin alpha 5)
- AIF1 (allograft inflammatory factor 1)
- PSMC5 (proteasome 26S subunit, ATPase 5)
- NTS (neurotensin)
- CDH17 (cadherin 17)
- CD7 (CD7 molecule)
- NECAB2 (N-terminal EF-hand calcium binding protein 2)
- GRHPR (glyoxylate and hydroxypyruvate reductase)
- HCK (HCK proto-oncogene, Src family tyrosine kinase)
- SLC38A7 (solute carrier family 38 member 7)
- IL13RA1 (interleukin 13 receptor subunit alpha 1)
- ST8SIA5 (ST8 alpha-N-acetyl-neuraminide alpha-2,8-sialyltransferase 5)
- NOS2 (nitric oxide synthase 2)
- AHDC1 (AT-hook DNA binding motif containing 1)
- EMILIN2 (elastin microfibril interfacer 2)
- TSPO (translocator protein)
- CLTA (clathrin light chain A)
- DECR2 (2,4-dienoyl-CoA reductase 2)
- ZXDC (ZXD family zinc finger C)
- KLHL29 (kelch like family member 29)
- INHBC (inhibin subunit beta C)
- CDK12 (cyclin dependent kinase 12)

Gene list: BRD-K64417176
